# CPC001 HA1E 24H-sb 269970 hydrochloride-10.0

Organism: Homo sapiens
Source: Enrichr library LINCS L1000 Chem Pert
Set type: genes differentially expressed after treatment with a drug or compound
Resource: https://clue.io/

Up-regulated or higher (90):
ADCY9, AIF1, AKR1C3, ALOX5AP, APEH, APMAP, APOBEC3B, ARSD, CACNB1, CAPN6, CAST, CCL2, CCND2, CDC14B, CDC42, CDK1, CHAC1, COPS7B, COPS8, COX7A2, CROCCP3, CTNNAL1, CYP1A2, CYP2E1, DEFB1,
DHX9, DKC1, DPF2, EBLN2, EID1, ENDOU, ENPP1, EPHX2, EPS8, FERMT2, FSD1, GABBR2, GCLC, HSPA13, HUNK, HUS1, IDUA, IER3, IFT122, IGFLR1, IGHMBP2, IL16, IMPG1, INO80B, IPO9,
IPPK, IQSEC3, ITGB1BP1, ITGB3, ITIH4, KAT7, KCNF1, KCNJ5, KCNS3, KLHL27, LIMCH1, LMX1B, LPGAT1, LRTM1, MAP7, MOG, MPP3, NEMP1, NPBWR2, NR2F6, OSBPL7, P2RY13, PLA2G2E, PMP22, PTMA,
PTPN21, RBKS, RPA3, SERPINA6, SNTB2, SNX11, SPATA6, TAPBPL, TGM4, TJAP1, TRAPPC13, WASHC4, YME1L1, ZNF10, ZNF493

Down-regulated or lower (58):
- ABHD5 (abhydrolase domain containing 5, lysophosphatidic acid acyltransferase)
- ADCY2 (adenylate cyclase 2)
- ADRB2 (adrenoceptor beta 2)
- AP1S1 (adaptor related protein complex 1 subunit sigma 1)
- AP1S2 (adaptor related protein complex 1 subunit sigma 2)
- ARFIP2 (ARF interacting protein 2)
- ATP6V1D (ATPase H+ transporting V1 subunit D)
- B4GALT7 (beta-1,4-galactosyltransferase 7)
- BBIP1 (BBSome interacting protein 1)
- BEX4 (brain expressed X-linked 4)
- BLVRA (biliverdin reductase A)
- BUB1B (BUB1 mitotic checkpoint serine/threonine kinase B)
- C6orf62 (chromosome 6 open reading frame 62)
- CACNB2 (calcium voltage-gated channel auxiliary subunit beta 2)
- CAPRIN2 (caprin family member 2)
- CDC5L (cell division cycle 5 like)
- COL8A1 (collagen type VIII alpha 1 chain)
- CSGALNACT2 (chondroitin sulfate N-acetylgalactosaminyltransferase 2)
- DHRS2 (dehydrogenase/reductase 2)
- DMXL2 (Dmx like 2)
- DNAJC4 (DnaJ heat shock protein family (Hsp40) member C4)
- DOK4 (docking protein 4)
- DPYD (dihydropyrimidine dehydrogenase)
- DSCR4 (Down syndrome critical region 4)
- DTNA (dystrobrevin alpha)
- DVL3 (dishevelled segment polarity protein 3)
- EPHA7 (EPH receptor A7)
- FAM20B (FAM20B glycosaminoglycan xylosylkinase)
- FGA (fibrinogen alpha chain)
- GEMIN8 (gem nuclear organelle associated protein 8)
- GLP2R (glucagon like peptide 2 receptor)
- GUCY1B1 (guanylate cyclase 1 soluble subunit beta 1)
- GULP1 (GULP PTB domain containing engulfment adaptor 1)
- HADHB (hydroxyacyl-CoA dehydrogenase trifunctional multienzyme complex subunit beta)
- HAVCR1 (hepatitis A virus cellular receptor 1)
- HHEX (hematopoietically expressed homeobox)
- HSBP1 (heat shock factor binding protein 1)
- IGL (immunoglobulin lambda locus)
- KLHL21 (kelch like family member 21)
- KNL1 (kinetochore scaffold 1)
- NFIB (nuclear factor I B)
- NTRK2 (neurotrophic receptor tyrosine kinase 2)
- NXT1 (nuclear transport factor 2 like export factor 1)
- PRB1 (proline rich protein BstNI subfamily 1)
- PSMC6 (proteasome 26S subunit, ATPase 6)
- PTGS1 (prostaglandin-endoperoxide synthase 1)
- PTK2B (protein tyrosine kinase 2 beta)
- PUM2 (pumilio RNA binding family member 2)
- PVRIG (PVR related immunoglobulin domain containing)
- RALGDS (ral guanine nucleotide dissociation stimulator)
- RASA1 (RAS p21 protein activator 1)
- REX1BD (required for excision 1-B domain containing)
- SIRT5 (sirtuin 5)
- ZBTB35 (zinc finger and BTB domain containing 35)
- ZNF287 (zinc finger protein 287)
- ZNF821 (zinc finger protein 821)
- ZNF862 (zinc finger protein 862)
- ZNF91 (zinc finger protein 91)
